Gene list: CPC006 VCAP 6H-ikk inhibitor x-6.0
Species: Homo sapiens
Database: Enrichr library LINCS L1000 Chem Pert
Set type: genes differentially expressed after treatment with a drug or compound
Resource: https://clue.io/

Up-regulated or higher (35):
AGO2, AGRN, AKAP13, ANK1, CAPG, CENPN, CFAP68, COL19A1, DKFZP434A062, ENDOU, GFAP, GTF2H2B, HTR2C, HTR3A, HUS1, IGFBP1, ITCH, ITGB5, JPT2, KLK8, LONRF3, MARS1, NPM1, NPRL3, NR2E3,
PATJ, PLIN3, PTPRC, PVR, PWP1, RENBP, RNPS1, SKIC2, TBC1D1, XK

Down-regulated or lower (27):
ACOX1, ADGRB1, AKT3, ALDOA, APOE, APOOL, ARIH1, ASGR2, ASIC2, ATF7IP, ATXN2L, ATXN7L1, B4GALNT1, BAHD1, CHD7, CLEC1B, DENR, DNAH3, DSC3, DSG2, DYRK2, GGTLC1, GINS2, GRM1, NMT1,
PPIL2, RAB31
